# CRCGN017_MCF10A.TP53.M_24H:C13

Organism: Homo sapiens
Source: Harmonizome dataset Carcinogenome Chemical Perturbation Carcinogenicity Signatures
Set type: small molecule perturbation
Association: gene-small molecule perturbation associations by differential expression of gene following small molecule perturbation
Measurement: gene expression by L1000 assay

bexarotene 1.0 um perturbation at 24 h in MCF10A.TP53.M (Carcinogenome)

Increased expression (63):
TCEA2 CASP2 NFKBIE COMP E2F2 ABCC5 ZNF589 AGR2 STK10 SNAP25 CRHBP PKN1 NARS2 IL12A RRS1 NME8 CCL23 RSF1 ADRB2 VCPIP1 LSP1 MCUR1 CD244 BAG4 CLNS1A
FCHO1 DEFB126 GPR173 MDM4 ATP8B4 SLC75A1 GABRG2 LILRA5 SMG1 ATP1A3 WDR76 STAT2 FAM110B STK26 COA4 LILRA1 DCUN1D4 OSTF1 STRN3 LRIG2 GINS4 ZYX OPN1SW DBF4B ADAM7
CITED1 EFHD2 DDX51 MAP3K1 HAUS3 POLD3 AGRP LSM12 EIF2S3 TCL1B NAALADL1 SNRNP40 INCENP

Decreased expression (24):
NGRN, COG2, CCNB2, KIF20A, PUF60, KDM3A, CORO1A, PPP2R5E, S100A12, PRUNE2, CHI3L2, CIAPIN1, SULT1E1, ST20-MTHFS, GRN, CD3D, TAF7, IQGAP1, NFE2L2, USP11, ANKRD10, LPGAT1, HMGCS1, DPP8
